Organism: Homo sapiens
Source: Enrichr library LINCS L1000 Chem Pert
Set type: genes differentially expressed after treatment with a drug or compound
Resource: https://clue.io/

Up-regulated or higher (36):
FUCA1, IFI27, TNS1, S100A7, MAGEA6, TMEM45A, XIST, DAB2, CXCL13, MARCKS, NDRG1, MYO6, PERP, MMP9, TRAK2, HERC6, BLNK, CRISP3, LEF1, CBR3, MX1, SELENOP, FLNB, PXDN, NELL2,
CCND1, ANXA6, OAS1, IFI6, GRAMD1C, ATP8B1, MAGEA3, S100P, SPP1, RNF11, ISG15

Down-regulated or lower (30):
- ACAT1 (acetyl-CoA acetyltransferase 1)
- ACD (ACD shelterin complex subunit and telomerase recruitment factor)
- ADIRF (adipogenesis regulatory factor)
- AKAP1 (A-kinase anchoring protein 1)
- ASPN (asporin)
- BMP2 (bone morphogenetic protein 2)
- CADM1 (cell adhesion molecule 1)
- CDC20 (cell division cycle 20)
- DCXR (dicarbonyl and L-xylulose reductase)
- DDX3Y (DEAD-box helicase 3 Y-linked)
- F3 (coagulation factor III, tissue factor)
- GALNT6 (polypeptide N-acetylgalactosaminyltransferase 6)
- HMGB2 (high mobility group box 2)
- IFRD2 (interferon related developmental regulator 2)
- IMPDH2 (inosine monophosphate dehydrogenase 2)
- JPT1 (Jupiter microtubule associated homolog 1)
- MT1E (metallothionein 1E)
- NREP (neuronal regeneration related protein)
- NUP85 (nucleoporin 85)
- OLFML2A (olfactomedin like 2A)
- POLR2I (RNA polymerase II subunit I)
- POSTN (periostin)
- PSTPIP2 (proline-serine-threonine phosphatase interacting protein 2)
- SERPINA1 (serpin family A member 1)
- SFRP4 (secreted frizzled related protein 4)
- SLC39A4 (solute carrier family 39 member 4)
- SOX9 (SRY-box transcription factor 9)
- TMEM176B (transmembrane protein 176B)
- ZDHHC6 (zDHHC palmitoyltransferase 6)
- ZWINT (ZW10 interacting kinetochore protein)

Gene set: LJP005 HEPG2 24H-radicicol-0.12
